# NAPA

Organism: Homo sapiens
Source: CM4AI KOLF21J CRISPRi Gene Perturbation Atlas, Harmonizome

Up-regulated genes (243):
MRPS34 CXCL1 HSPA1L TIMP3 CHRNA3 TMPRSS11F FAM222A TIPIN MYBPHL CNTRL GABRD CPNE8 ATP13A5 SPOCK2 LAMB4 NT5C1B MC1R CYP24A1 QRFPR GRAP2 KCNJ9 SCGB3A1 H4C14 RBM24 FRG1
SMAD4 FAH CTDSPL2 RHAG LDLRAD2 THEM5 SMIM47 XKRX ADGRG3 SLC46A3 GUCY1A1 SLC28A2 SPMIP2 IGSF23 KMO TRHR CNTD1 NUP210 SIDT1 CACNA1F CIMAP1C BBS5 FSHR ELF4 COX8C
KLB ICAM4 PLXNA1 C1QL2 PIP4P1 SUN3 PGC CALHM3 MAB21L2 PKD2L1 ENPP7 GLIPR1L2 FAM240A CDC6 TIPE1 OTUD7A C1orf74 PLPP3 CD200R1L ACSL6 PMCH TLR8 GSDMC PHOSPHO1 RHCE
AKR7L SLC23A2 PSG8 SPEGNB FAM229A LOC114841035 SNX31 CIMIP6 TMEFF2 SPRR2F RAG2 SPACDR APOL2 LOC102724877 PRB4 KCNJ10 GABRB2 SP6 FRG2C PCYOX1 LOC122526780 FAM163A ABCB11 ORM2 LITAF
MYH7 SLC6A13 CARD14 TEX29 PGLYRP1 CATSPERD TM4SF4 HCRTR1 PCDHB8 CIDEA KIF19 SLC37A2 PRSS3 CLEC4C SIX2 VAX2 TIAM1 FBXL22 CAPN2 BARHL1 SLC22A6 CDCP2 TP53INP1 NXPH4 ARGFX
DUSP9 CRIP2 ADAM33 LRRCC1 COL7A1 CFB HSD17B4 CRYBA1 RFTN2 DUSP13B C16orf95 CLTRN ZNF225 LYL1 H3-7 ADIRF PIAS3 FAM151A LTB REC114 GPBAR1 H2BC10 MEIS2 ERVW-1 CFAP299
THSD8 LRTM2 EXOC3L4 CCDC195 NXPE4 EPB41L3 CXCL14 SRPK1 HIC1 SAT2 MASP1 SCN1B OPRL1 C5AR2 IL16 GMFG RHOBTB2 SPI1 TMEM65 PDE6A MYADML2 NPM2 GARIN2 C9orf152 AKAP10
OR56A5 EOLA1 C22orf31 ADAMTS18 CCDC170 HTR3E HSPBAP1 PKHD1L1 APBB1IP NOTCH4 PLSCR2 ARSA LTB4R2 BHLHE41 GRM6 ZNF674 LRRC32 IL1A SEZ6L ZNF2 ARX XG C17orf114 GRWD1 DUSP15
SLC34A1 FNDC11 ERVFRD-1 LBP OR5V1 MORN5 S100A14 IL17B DIO1 THRSP BAG6 TFPI2 GFI1B KRT222 GNB5 PSD2 MOB1B TRMT5 HNF1B CPNE6 OR2AT4 MYZAP NPFF HPX CARD18
GBP4 SCNN1G KCTD6 CIMIP2B ATOH1 TEKT5 RIPK4 SMIM22 TMEM60 SCNN1D NOG TLX2 ELOA NOXO1 PAQR3 CBLN3 LTF RNASE9
